Organism: Mus musculus
Source: LncRNA2Target, expression changes after lncRNA knockdown or overexpression

Genes that go up (109):
- Gm8828 (predicted gene 8828)
- Cxcr2 (C-X-C motif chemokine receptor 2)
- Gm5857 (predicted gene 5857)
- Mia (MIA SH3 domain containing)
- Pdcd1 (programmed cell death 1)
- Vmn1r198 (vomeronasal 1 receptor 198)
- Chrm2 (cholinergic receptor, muscarinic 2, cardiac)
- Serpina3i (serine (or cysteine) peptidase inhibitor, clade A, member 3I)
- Tubb1 (tubulin, beta 1 class VI)
- Gm19065 (predicted gene, 19065)
- Mir186 (microRNA 186)
- Pramel18 (PRAME like 18)
- Fam220-ps (family with sequence similarity 220, pseudogene)
- Casp14 (caspase 14)
- Hspa2 (heat shock protein family A (Hsp70) member 2)
- Mir6911 (microRNA 6911)
- Gm36839 (predicted gene, 36839)
- Gm40332 (predicted gene, 40332)
- Abcb5 (ATP-binding cassette, sub-family B member 5)
- Fndc11 (fibronectin type III domain containing 11)
- Mief2 (mitochondrial elongation factor 2)
- Galntl6 (UDP-N-acetyl-alpha-D-galactosamine:polypeptide N-acetylgalactosaminyltransferase-like 6)
- Oxt (oxytocin)
- A330084C13Rik (RIKEN cDNA A330084C13 gene)
- A930019D19Rik (RIKEN cDNA A930019D19 gene)
- Lce1h (late cornified envelope 1H)
- Atp5pb-ps (ATP synthase peripheral stalk-membrane subunit b, pseudogene)
- Gm14322 (predicted gene 14322)
- Tmppe (transmembrane protein with metallophosphoesterase domain)
- Gm7287 (predicted gene 7287)
- Kcnv2 (potassium channel, subfamily V, member 2)
- Fbxw15 (F-box and WD-40 domain protein 15)
- Susd3 (sushi domain containing 3)
- Pax6 (paired box 6)
- 4930444E06Rik (RIKEN cDNA 4930444E06 gene)
- Slc24a4 (solute carrier family 24 (sodium/potassium/calcium exchanger), member 4)
- Gm30346 (predicted gene, 30346)
- Lce3b (late cornified envelope 3B)
- Cstad (CSA-conditional, T cell activation-dependent protein)
- H3c15 (H3 clustered histone 15)
- Zscan4b (zinc finger and SCAN domain containing 4B)
- Acmsd (amino carboxymuconate semialdehyde decarboxylase)
- Pnpla1 (patatin-like phospholipase domain containing 1)
- BC053393
- Nsg2 (neuron specific gene family member 2)
- Prelp (proline arginine-rich end leucine-rich repeat)
- Hp (haptoglobin)
- Gm6093 (predicted gene 6093)
- Garin4 (golgi associated RAB2 interactor family member 4)
- Gm10640 (predicted gene 10640)
- Msgn1 (mesogenin 1)
- Gm11449 (predicted gene 11449)
- Gm43707 (predicted gene 43707)
- Gm4982 (predicted gene 4982)
- Sds (serine dehydratase)
- Xlr3b (X-linked lymphocyte-regulated 3B)
- 4930412F12Rik (RIKEN cDNA 4930412F12 gene)
- Gm18991 (predicted gene, 18991)
- Grm2 (glutamate receptor, metabotropic 2)
- Hk3 (hexokinase 3)
- 1110002E22Rik (RIKEN cDNA 1110002E22 gene)
- Saxo5 (stabilizer of axonemal microtubules 5)
- Pdlim1 (PDZ and LIM domain 1 (elfin))
- Rsad2 (radical S-adenosyl methionine domain containing 2)
- Slc9a9 (solute carrier family 9 (sodium/hydrogen exchanger), member 9)
- Cpa4 (carboxypeptidase A4)
- Cyp1a2 (cytochrome P450, family 1, subfamily a, polypeptide 2)
- Mettl21c (methyltransferase 21C, AARS1 lysine)
- Nctc1 (non-coding transcript 1)
- Dgkz (diacylglycerol kinase zeta)
- D030046N08Rik (RIKEN cDNA D030046N08 gene)
- Ankub1 (ankyrin repeat and ubiquitin domain containing 1)
- Tssk5 (testis-specific serine kinase 5)
- Nlrp5 (NLR family, pyrin domain containing 5)
- 1700047A11Rik (RIKEN cDNA 1700047A11 gene)
- Mcidas (multiciliate differentiation and DNA synthesis associated cell cycle protein)
- Pick1 (protein interacting with C kinase 1)
- Gm16796 (predicted gene, 16796)
- Tuft1 (tuftelin 1)
- Gadl1 (glutamate decarboxylase-like 1)
- Cyp21a2-ps (cytochrome P450, family 21, subfamily a, polypeptide 2 pseudogene)
- Nkx2-3 (NK2 homeobox 3)
- 9530078K11Rik (RIKEN cDNA 9530078K11 gene)
- A430108G06Rik (RIKEN cDNA A430108G06 gene)
- Angpt1 (angiopoietin 1)
- Gm14149 (predicted gene 14149)
- Hoxb13 (homeobox B13)
- Spag6 (sperm associated antigen 6)
- Ca10 (carbonic anhydrase 10)
- H3c4 (H3 clustered histone 4)
- Nfu1 (NFU1 iron-sulfur cluster scaffold)
- Cysltr2 (cysteinyl leukotriene receptor 2)
- Gm26685 (predicted gene, 26685)
- 4930455M05Rik (RIKEN cDNA 4930455M05 gene)
- Trim40 (tripartite motif-containing 40)
- Gm5475 (predicted gene 5475)
- 1700020N15Rik (RIKEN cDNA 1700020N15 gene)
- Ptprc (protein tyrosine phosphatase receptor type C)
- Gm5976 (predicted gene 5976)
- Serpinb5 (serine (or cysteine) peptidase inhibitor, clade B, member 5)
- AW046200 (expressed sequence AW046200)
- 4930535L15Rik (RIKEN cDNA 4930535L15 gene)
- Alkal2 (ALK and LTK ligand 2)
- Gm2832 (predicted gene 2832)
- Fstl1 (follistatin-like 1)
- Tmem120a (transmembrane protein 120A)
- Tmem129 (transmembrane protein 129)
- Gm5576 (predicted pseudogene 5576)
- Vax2 (ventral anterior homeobox 2)

Genes that go down (35):
Gm13408 Baz2b Scfd1 Rpl21-ps11 Ivns1abp Sycp3 Rps7 Ccdc69 Gm28231 Chrm1 Or5c1 Gm2986 Elovl5 Cibar2 Spdef Fam135a Eps15 Pi15 Igfbp4 Ppih Rab11fip3 Ablim2 Gm17508 Clec3b Gstt1
Gm10371 Cpne6 Phtf2 Fgf5 Thsd7b Gm26679 Gm9673 Gm11770 Trip12 Rimkla

Experiment: Evx1 experiment 237
